# CPC006 VCAP 6H-as605240-10.0

Organism: Homo sapiens
Source: Enrichr library LINCS L1000 Chem Pert
Set type: genes differentially expressed after treatment with a drug or compound
Resource: https://clue.io/

Up-regulated or higher (24):
AGER, APOBR, ATXN10, BUB1, C6orf62, CIB2, COL4A3, DCAF11, DNTTIP2, ELOC, FZD1, GOLGB1, GORASP2, HDC, HNRNPA3, LEPR, NPAS1, NUDT21, OR2W1, PRNP, RRAGA, TMEM144, XPNPEP2, ZNF148

Down-regulated or lower (31):
AMPH AOX1 ARFGAP1 ASRGL1 BGN CGREF1 CORO1A DEFB1 FAM13B FNDC3A FOXM1 GOLGA2 H4C4 HDGFL3 HGD INPP5K KEAP1 KIF22 LDLRAP1 MAN2B1 MTCL1 NET1 P4HA2 POLD4 PPP1CA
PPP1R14B PYGL RELB SEC63 SOX11 VAT1
